# Acetazolamide

Organism: Homo sapiens
Source: Enrichr library Proteomics Drug Atlas 2023
Set type: proteins whose abundance changes after treatment with a compound
Resource: https://www.nature.com/articles/s41587-022-01539-0

Up-regulated or higher (143):
- AASDH (aminoadipate-semialdehyde dehydrogenase)
- ACAP3 (ArfGAP with coiled-coil, ankyrin repeat and PH domains 3)
- ADCK5 (aarF domain containing kinase 5)
- ADGRE2 (adhesion G protein-coupled receptor E2)
- ANKRD26 (ankyrin repeat domain 26)
- ARHGAP22 (Rho GTPase activating protein 22)
- ARL6IP6 (ARF like GTPase 6 interacting protein 6)
- ARMC7 (armadillo repeat containing 7)
- ASB13 (ankyrin repeat and SOCS box containing 13)
- ATP5PF (ATP synthase peripheral stalk subunit F6)
- BSDC1 (BSD domain containing 1)
- CALU (calumenin)
- CDC34 (cell division cycle 34, ubiquitin conjugating enzyme)
- CENPL (centromere protein L)
- CEP63 (centrosomal protein 63)
- CKS2 (CDC28 protein kinase regulatory subunit 2)
- CLCN3 (Cl-/H+ antiporter 3)
- CMC4 (C-X9-C motif containing 4)
- CNBP (CCHC-type zinc finger nucleic acid binding protein)
- COMMD3 (COMM domain containing 3)
- COMMD8 (COMM domain containing 8)
- DDTL (D-dopachrome tautomerase like)
- DNAJC24 (DnaJ heat shock protein family (Hsp40) member C24)
- ECM1 (extracellular matrix protein 1)
- EEF2KMT (eukaryotic elongation factor 2 lysine methyltransferase)
- EIF3C (eukaryotic translation initiation factor 3 subunit C)
- EIF5A2 (eukaryotic translation initiation factor 5A2)
- ELOB (elongin B)
- ETAA1 (ETAA1 activator of ATR kinase)
- ETV6 (ETS variant transcription factor 6)
- F3 (coagulation factor III, tissue factor)
- FGA (fibrinogen alpha chain)
- FGB (fibrinogen beta chain)
- FN1 (fibronectin 1)
- FUS (FUS DNA/RNA binding protein)
- FYN (FYN proto-oncogene, Src family tyrosine kinase)
- GAPDH (glyceraldehyde-3-phosphate dehydrogenase)
- GINS4 (GINS complex subunit 4)
- GLI2 (GLI family zinc finger 2)
- GMFB (glia maturation factor beta)
- GRHL1 (grainyhead like transcription factor 1)
- HDAC5 (histone deacetylase 5)
- HECA (HECA ribonucleoprotein granule regulator)
- HMGCL (3-hydroxy-3-methylglutaryl-CoA lyase)
- HNRNPA2B1 (heterogeneous nuclear ribonucleoprotein A2/B1)
- HNRNPM (heterogeneous nuclear ribonucleoprotein M)
- HNRNPU (heterogeneous nuclear ribonucleoprotein U)
- IER3IP1 (immediate early response 3 interacting protein 1)
- IL13RA1 (interleukin 13 receptor subunit alpha 1)
- IP6K2 (inositol hexakisphosphate kinase 2)
- ISCA2 (iron-sulfur cluster assembly 2)
- JAK3 (Janus kinase 3)
- JPT1 (Jupiter microtubule associated homolog 1)
- KAT5 (lysine acetyltransferase 5)
- KAZN (kazrin, periplakin interacting protein)
- KDM3A (lysine demethylase 3A)
- KIAA1143 (KIAA1143)
- LAMTOR4 (late endosomal/lysosomal adaptor, MAPK and MTOR activator 4)
- LIMCH1 (LIM and calponin homology domains 1)
- LIX1L (limb and CNS expressed 1 like)
- LPIN2 (lipin 2)
- LYPLA2 (lysophospholipase 2)
- MADD (MAP kinase activating death domain)
- MATR3 (matrin 3)
- MBP (myelin basic protein)
- MED7 (mediator complex subunit 7)
- MLLT3 (MLLT3 super elongation complex subunit)
- N4BP3 (NEDD4 binding protein 3)
- NCKAP1L (NCK associated protein 1 like)
- NEU3 (neuraminidase 3)
- NIPSNAP3A (nipsnap homolog 3A)
- NOLC1 (nucleolar and coiled-body phosphoprotein 1)
- NPHP1 (nephrocystin 1)
- PACRGL (parkin coregulated like)
- PAIP1 (poly(A) binding protein interacting protein 1)
- PCBD1 (pterin-4 alpha-carbinolamine dehydratase 1)
- PCMTD1 (protein-L-isoaspartate (D-aspartate) O-methyltransferase domain containing 1)
- PDE3B (phosphodiesterase 3B)
- PDK1 (pyruvate dehydrogenase kinase 1)
- PFDN4 (prefoldin subunit 4)
- PFKFB4 (6-phosphofructo-2-kinase/fructose-2,6-biphosphatase 4)
- PHLDA1 (pleckstrin homology like domain family A member 1)
- PHLPP1 (PH domain and leucine rich repeat protein phosphatase 1)
- PLEKHF1 (pleckstrin homology and FYVE domain containing 1)
- PLOD2 (procollagen-lysine,2-oxoglutarate 5-dioxygenase 2)
- PLXNB1 (plexin B1)
- PMS1 (PMS1 homolog 1, mismatch repair system component)
- PMS2 (PMS1 homolog 2, mismatch repair system component)
- POLE4 (DNA polymerase epsilon 4, accessory subunit)
- PPP1R13B (protein phosphatase 1 regulatory subunit 13B)
- PRMT6 (protein arginine methyltransferase 6)
- PTMS (parathymosin)
- PWWP3A (PWWP domain containing 3A, DNA repair factor)
- RASSF2 (Ras association domain family member 2)
- RBMS1 (RNA binding motif single stranded interacting protein 1)
- RFX2 (regulatory factor X2)
- RIN3 (Ras and Rab interactor 3)
- ROR1 (ROR family WNT receptor 1)
- RPL26 (ribosomal protein L26)
- RPL31 (ribosomal protein L31)
- RPL36AL (ribosomal protein L36a like)
- RPS27A (ribosomal protein S27a)
- RPUSD1 (RNA pseudouridine synthase domain containing 1)
- RWDD4 (RWD domain containing 4)
- RYK (receptor like tyrosine kinase)
- S100A10 (S100 calcium binding protein A10)
- SAT2 (spermidine/spermine N1-acetyltransferase family member 2)
- SET (SET nuclear proto-oncogene)
- SF3B5 (splicing factor 3b subunit 5)
- SH3RF2 (SH3 domain containing ring finger 2)
- SIAH1 (siah E3 ubiquitin protein ligase 1)
- SLC35A3 (solute carrier family 35 member A3)
- SMAP1 (small ArfGAP 1)
- SNIP1 (Smad nuclear interacting protein 1)
- SNRPF (small nuclear ribonucleoprotein polypeptide F)
- SORT1 (sortilin 1)
- SP100 (SP100 nuclear body protein)
- SPICE1 (spindle and centriole associated protein 1)
- STK17B (serine/threonine kinase 17b)
- SUCO (SUN domain containing ossification factor)
- SUMO2 (small ubiquitin like modifier 2)
- SURF2 (surfeit 2)
- SYDE1 (synapse defective Rho GTPase activating protein 1)
- TATDN2 (TatD DNase domain containing 2)
- TBC1D12 (TBC1 domain family member 12)
- TIMM13 (translocase of inner mitochondrial membrane 13)
- TIMM9 (translocase of inner mitochondrial membrane 9)
- TNFSF9 (TNF superfamily member 9)
- TNK2 (tyrosine kinase non receptor 2)
- TNNC2 (troponin C2, fast skeletal type)
- TPM3 (tropomyosin 3)
- TPT1 (tumor protein, translationally-controlled 1)
- TSR2 (TSR2 ribosome maturation factor)
- TTN (titin)
- USE1 (unconventional SNARE in the ER 1)
- VAV1 (vav guanine nucleotide exchange factor 1)
- VCF1 (VCP nuclear cofactor family member 1)
- WSB2 (WD repeat and SOCS box containing 2)
- YBX3 (Y-box binding protein 3)
- ZNF12 (zinc finger protein 12)
- ZNF195 (zinc finger protein 195)
- ZNF320 (zinc finger protein 320)
- ZNF721 (zinc finger protein 721)

Down-regulated or lower (148):
ACSL6, ADAMTS7, ADAP2, ADCY10, ADPRH, AGPAT2, ANAPC11, ATF6B, ATL1, ATP6V1G1, ATXN7L3B, B2M, B3GALNT1, BBS9, BTBD3, C7, CAAP1, CBR1, CCDC110, CEP57, CFAP58, CLCN3, COQ10B, CREBZF, CYBA,
CYP4V2, DAAM1, DNAJC5, DOCK4, DXO, EPDR1, ESAM, F2RL1, FABP6, FAM133A, FAT2, FKBP1A, FSIP2, GLDC, GRAMD4, GREB1, HDAC4, HECW1, HERPUD1, HNRNPK, HNRNPR, HOXA10, HSPBAP1, IFIT3, IFITM3,
INPP5J, ITFG2, JAGN1, KDM8, KIAA0825, KMT2B, LMBRD1, LMLN, LRP6, MAF1, MALRD1, MCRIP2, MEGF8, MEX3C, MFAP3, MGST1, MID2, MLH3, MRPL49, MSLN, MT2A, MTRF1, NEK3, NR1D2, NR4A2,
OGFOD3, OLFML3, PDE5A, PHF1, PLA2G12A, PLGRKT, PNPO, PRXL2A, PUS10, RAD52, RAP1B, RHOQ, RMDN2, RNF130, RNF5, RPP21, RTL8C, SCARB2, SCNM1, SERINC3, SERPINB8, SGSH, SH3BP5, SHANK2, SIDT2,
SIGMAR1, SLC10A4, SLC1A4, SLC20A1, SLC25A28, SLC25A36, SLC35F6, SLC6A6, SMIM19, SNX15, SPIN4, SPINT2, SPPL2A, ST6GALNAC4, SULF2, TAF9B, TCP11L1, TEP1, TLL2, TMC4, TMEM208, TMEM222, TMEM40, TNFRSF12A, TNFRSF1A,
TNFRSF21, TRIM37, TSC22D2, TTC7A, TTC8, TTC9C, TUBAL3, UBE2W, UBN2, VIM, VWA5A, VWA5B2, WSB1, ZBED6, ZBTB3, ZC3H12C, ZDHHC2, ZFP90, ZNF268, ZNF362, ZNF451, ZNF524, ZNF623
